BRD-A71390734_4-Demethoxydaunorubicin hydrochloride (65)_SW620_6.0_h_0.08_um
Homo sapiens, Harmonizome dataset LINCS L1000 CMAP Signatures of Differentially Expressed Genes for Small Molecules

Set type: small molecule perturbation
Association: gene-small molecule associations by differential expression of gene following small molecule perturbation
Measurement: gene expression by L1000 assay

Increased expression (66):
1060P11.3, ACKR3, ADAMDEC1, ADM, ASNS, ATF3, BEX4, C6orf62, CA2, CAMSAP2, CD24, CD40, CD44, CD52, CD83, CEP57, CHAC1, CPE, CSRP2, CXCL10, CXCL13, CXCL9, CYCS, DEPP1, DLD,
EGFR, GBP1, GEM, GUCY1A1, H2BC21, HILPDA, HPGD, KRT17, LMO3, LTB, LUM, MMP10, MYBPC1, PAPSS2, PDE4DIP, PEA15, PIK3CA, PRKCI, PRNP, PTGDS, PTGER4, PTHLH, PTN, RCAN2, S100A13,
S100A8, SDCBP, SELENOP, SLC6A8, SOD2, SPART, SPINK2, SPTSSA, TCEAL9, TFRC, TUBB2A, UBE3C, UPP1, ZMIZ1, ZNF331, ZNF395

Decreased expression (54):
- ACSL1 (acyl-CoA synthetase long chain family member 1)
- AGR2 (anterior gradient 2, protein disulphide isomerase family member)
- ALDH1A1 (aldehyde dehydrogenase 1 family member A1)
- ALDH1A3 (aldehyde dehydrogenase 1 family member A3)
- AZGP1 (alpha-2-glycoprotein 1, zinc-binding)
- C1QTNF3 (C1q and TNF related 3)
- CCN2 (cellular communication network factor 2)
- CD99 (CD99 molecule (Xg blood group))
- CDC20 (cell division cycle 20)
- CDH2 (cadherin 2)
- CES1 (carboxylesterase 1)
- CIRBP (cold inducible RNA binding protein)
- CLIC4 (CLIC family member 4)
- COL10A1 (collagen type X alpha 1 chain)
- COL4A2 (collagen type IV alpha 2 chain)
- CXCL8 (C-X-C motif chemokine ligand 8)
- DDX3Y (DEAD-box helicase 3 Y-linked)
- DHCR24 (24-dehydrocholesterol reductase)
- DLGAP5 (DLG associated protein 5)
- DNMBP (dynamin binding protein)
- ESR1 (estrogen receptor 1)
- FOLR1 (folate receptor alpha)
- H1-0 (H1.0 linker histone)
- H2BC8 (H2B clustered histone 8)
- IL6ST (interleukin 6 cytokine family signal transducer)
- INHBA (inhibin subunit beta A)
- ITGB3 (integrin subunit beta 3)
- KIAA0485
- KIF14 (kinesin family member 14)
- KIF20A (kinesin family member 20A)
- KIF2C (kinesin family member 2C)
- LAMA4 (laminin subunit alpha 4)
- LAMP5 (lysosome associated membrane protein 5)
- LTBP3 (latent transforming growth factor beta binding protein 3)
- MGP (matrix Gla protein)
- MKI67 (marker of proliferation Ki-67)
- MYB (MYB proto-oncogene, transcription factor)
- PDGFC (platelet derived growth factor C)
- PDLIM5 (PDZ and LIM domain 5)
- PLAC8 (placenta associated 8)
- PLK1 (polo like kinase 1)
- PRSS3 (serine protease 3)
- RGS4 (regulator of G protein signaling 4)
- RPL36 (ribosomal protein L36)
- SPTBN1 (spectrin beta, non-erythrocytic 1)
- TACSTD2 (tumor associated calcium signal transducer 2)
- TCN1 (transcobalamin 1)
- TFF1 (trefoil factor 1)
- TFF3 (trefoil factor 3)
- THBS4 (thrombospondin 4)
- TPX2 (TPX2 microtubule nucleation factor)
- TRPM4 (transient receptor potential cation channel subfamily M member 4)
- TXNIP (thioredoxin interacting protein)
- UGCG (UDP-glucose ceramide glucosyltransferase)
